Gene set: BRD-K49865102_PD-0325901_HS578T_3_h_0.04_um
Species: Homo sapiens
Database: Harmonizome dataset LINCS L1000 CMAP Signatures of Differentially Expressed Genes for Small Molecules
Set type: small molecule perturbation
Association: gene-small molecule associations by differential expression of gene following small molecule perturbation
Measurement: gene expression by L1000 assay

Increased expression (34):
- NEBL (nebulette)
- HLA-DQA1 (major histocompatibility complex, class II, DQ alpha 1)
- SRD5A1 (steroid 5 alpha-reductase 1)
- CRIP1 (cysteine rich protein 1)
- ITM2A (integral membrane protein 2A)
- RGS1 (regulator of G protein signaling 1)
- IGL (immunoglobulin lambda locus)
- STXBP1 (syntaxin binding protein 1)
- DCT (dopachrome tautomerase)
- HOXB7 (homeobox B7)
- PRAME (PRAME nuclear receptor transcriptional regulator)
- SH3BGRL (SH3 domain binding glutamate rich protein like)
- FGFR3 (fibroblast growth factor receptor 3)
- 1060P11.3
- DDIT4 (DNA damage inducible transcript 4)
- HEY1 (hes related family bHLH transcription factor with YRPW motif 1)
- IDO1 (indoleamine 2,3-dioxygenase 1)
- MTUS1 (microtubule associated scaffold protein 1)
- GAS1 (growth arrest specific 1)
- PTPRO (protein tyrosine phosphatase receptor type O)
- S100A7 (S100 calcium binding protein A7)
- CTSH (cathepsin H)
- SCGB2A1 (secretoglobin family 2A member 1)
- LAMP3 (lysosome associated membrane protein 3)
- GREM1 (gremlin 1, DAN family BMP antagonist)
- TUBB2A (tubulin beta 2A class IIa)
- SRGN (serglycin)
- PAN2 (poly(A) specific ribonuclease subunit PAN2)
- PMEL (premelanosome protein)
- NREP (neuronal regeneration related protein)
- ADIRF (adipogenesis regulatory factor)
- ENPP2 (ectonucleotide pyrophosphatase/phosphodiesterase 2)
- CAST (calpastatin)
- MAL (mal, T cell differentiation protein (MAL blood group))

Decreased expression (43):
- ABHD2 (abhydrolase domain containing 2, acylglycerol lipase)
- ACTA1 (actin alpha 1, skeletal muscle)
- AMIGO2 (adhesion molecule with Ig like domain 2)
- AREG (amphiregulin)
- ARHGAP29 (Rho GTPase activating protein 29)
- ATP2B1 (ATPase plasma membrane Ca2+ transporting 1)
- BID (BH3 interacting domain death agonist)
- CCND1 (cyclin D1)
- COQ8A (coenzyme Q8A)
- DKK1 (dickkopf Wnt signaling pathway inhibitor 1)
- DUSP6 (dual specificity phosphatase 6)
- EGR3 (early growth response 3)
- ENC1 (ectodermal-neural cortex 1)
- F3 (coagulation factor III, tissue factor)
- FOSL1 (FOS like 1, AP-1 transcription factor subunit)
- GFAP (glial fibrillary acidic protein)
- IGFBP2 (insulin like growth factor binding protein 2)
- JUN (Jun proto-oncogene, AP-1 transcription factor subunit)
- KLK5 (kallikrein related peptidase 5)
- LAMA3 (laminin subunit alpha 3)
- LDLR (low density lipoprotein receptor)
- MAFF (MAF bZIP transcription factor F)
- MCL1 (MCL1 apoptosis regulator, BCL2 family member)
- MYC (MYC proto-oncogene, bHLH transcription factor)
- NEB (nebulin)
- NES (nestin)
- NT5E (5'-nucleotidase ecto)
- PEX11A (peroxisomal biogenesis factor 11 alpha)
- PHLDA1 (pleckstrin homology like domain family A member 1)
- PLAU (plasminogen activator, urokinase)
- PTN (pleiotrophin)
- SLC2A5 (solute carrier family 2 member 5)
- SLC38A1 (solute carrier family 38 member 1)
- SLN (sarcolipin)
- SPRED2 (sprouty related EVH1 domain containing 2)
- SPRY2 (sprouty RTK signaling antagonist 2)
- STX1A (syntaxin 1A)
- TLR4 (toll like receptor 4)
- TNFRSF12A (TNF receptor superfamily member 12A)
- TNFRSF21 (TNF receptor superfamily member 21)
- TNNI2 (troponin I2, fast skeletal type)
- TPM2 (tropomyosin 2)
- WEE1 (WEE1 G2 checkpoint kinase)
